4d nifedipine
Rattus norvegicus, Enrichr library TG GATES 2020

Set type: genes differentially expressed in rat or human cells and tissues after a compound
Resource: https://toxico.nibiohn.go.jp/english/

Genes (247):
Hyal3 Mkrn1 Slco1b2 Ca3 Tmem97 C2h4orf33 Duoxa1 Me1 Msi2 Apex1 Osgepl1 Gale Ano7 App Acat2 Lox Cst3 Gpld1 H1f0 Mmgt1 R3hdm2 Pcdh18 Gstm3 Fnip1 Steap3
Anxa7 Gstm2 Gsta4 Fastkd2 Akr7a3 Serpina7 Plin2 Pclaf Bbs5 Dnajb6 Decr1 Mrps18b Ca8 Aldh1b1 Phtf1 Csrp1 Mmd2 Irf2bp2 Fabp2 Ssx2ip Cyp4a8 Wfdc21 Slc13a4 Gpr107 Acp3 Gsr
Fgf1 Ccnf Pdgfrb Tcn2 Slc22a8 Cyp2u1 Hspa4l Klrg1 Cited2 Cyp3a9 Pm20d2 Mpzl2 Skil Pim3 Cav2 Psma7 Cd74 Nat8f5 Agxt Vav2 Atp8b4 Sesn2 Gas5 Napsa RT1-Db1
Nectin3 Tmem164 Lsp1 Gstt1 Metap1d Oaf Amigo3 Nrep St8sia1 Nat8 Pnn Ugt2b Prkcd Usf3 Il1r1 Tmem150c Ldhb Acad10 Mgp Setd5 Stac3 Slc6a6 Top2a Dab1 Lgals2
Cdh17 Mgst2 Ltc4s Rbm39 Agpat3 Mup4l1 Cyp4f6 Esco2 Nr1d2 Adgrg2 Foxn3 Wwc3 Zpr1 Sulf2 Ifitm3 Hsd11b2 Pde4b Ugt2b1 Fbln5 Igfbp2 Phlda3 Cyp8b1 Vcl Tsc22d1 Clec2d2l2
Bmf Ccnd1 Vnn1 Ptprf Aldh1a7 Gss LOC100910558 Spidr Popdc2 Tcf7 Nnmt Cyp2t1 Cdk14 Ago2 E2f2 Gstm4 Ugt2b34l1 Trub1 Cyp2j4 Crem Ephb6 Col1a2 Adh7 Mtmr7 Hibch
Slc17a3 Ephx1 Cd38 Fer1l5 Hycc2 Crym GM14744 Inhba Prss32 RT1-Ba H1f10 Gulo Stbd1 Cidea Cyp3a23-3a1 Tmt1b Thnsl1 Wdr18 Inhbe Eml4 Lrp3 Srd5a1 Tspo MUP8 Mturn
C1qc Aspg Apoa4 Rnf144a Gsta3 Igfals C18h5orf63 Fcna Me3 Isg20 RT1-Da Id4 LOC134484068 LOC102550606 Cyp7a1 Per2 Adh4 Wfdc3 Decr2 Il18bp Gramd2b Tcf19 Slco1a6 Tmem144 Loxl2
Lancl1 Plaat3 Cdc73 Alg12 Etfbkmt Adora2b Fam91a1 Epcam Aif1 Sgk1 Asb5 Ugdh Pelo Ca1 Fabp4 Slco1a4 Nr1d1 Fam13c Lipc Igf2bp3 Slc25a25 Serf1 Mid1ip1 Retsat Igfbp3
Mamdc2 G0s2 Dpm1 Hes6 Slc34a2 Yars2 Psat1 Pla1a Eeig2 Lbp Gmppb Mvd Gas6 Gls2 Csgalnact1 Gstp3 Aldh1a1 Lcn2 Snx10 Ghrl Ccl5
